# AD-84-LG49_1uM

Organism: Homo sapiens
Source: Harmonizome dataset NIBR DRUG-seq U2OS MoA Box Gene Expression Profiles
Set type: drug perturbation
Association: gene-drug perturbation associations by differential expression of gene following drug perturbation
Measurement: gene expression by RNA-seq

Dose=1uM (Novartis)

Increased expression (5):
BUD31, RNF223, RPS29, PPDPF, IL4

Decreased expression (12):
PELO ANTXR1 ANKS6 KAT2A BTF3L4 TRIM3 NISCH REST POGK TP53 MPND SLC37A4
